Organism: Homo sapiens
Source: Harmonizome dataset CM4AI KOLF21J CRISPRi Gene Perturbation Atlas
Set type: gene perturbation
Association: gene-gene perturbation associations by differential expression of gene A following perturbation of gene B
Measurement: gene expression by RNA-seq

Increased expression (252):
ALKAL1, C18orf63, MORN5, CLDN14, PRR35, CD300LF, ADAMTS9, SLC25A45, HOPX, DRICH1, NPAS4, GPR87, LRCOL1, MUC1, LRRC74B, PRG4, AMIGO3, CFAP97D2, P2RY8, HNF1A, WAS, MYO16, ACSS1, OR2A25, PCDHA3,
IRF5, TEX101, WDR87, P2RY6, NAPSA, SBK3, XPNPEP2, CDH5, FOLR1, EQTN, CFAP74, BTN3A3, SERPINA10, SIRPB1, SLC46A2, GNAT3, OCM2, F2, C8orf74, OC90, GNG13, OR5V1, GNRHR, HBZ, TNFRSF9,
RGL4, TRPV3, SPINK6, FGL2, CELA3A, HES3, NPIPA3, OR10A2, GFAP, GIMAP4, HCRTR2, TREML2, COXFA4L2, G6PC1, PLAAT4, CPHXL2, SMIM40, TMEM275, VSIR, RHCE, SPRR2F, SMLR1, SLC2A5, ACOD1, TAFA3,
CATSPERH, OR9H1, SPEGNB, DPEP2NB, LOC128125822, ZNF593OS, MYMK, CLEC20A, SPDYE9, COXFA4L3, TREX2, TMEM190, GC, RASAL3, PRR18, SLAMF7, BHLHA9, GDF6, TLR4, OVOL3, CATSPER3, SCN10A, DAO, NPFF, GJD3,
DOK2, RAB36, FAM228A, OR7D2, DLK2, MOV10L1, FRK, TAS1R1, FGFBP2, CCR1, ITK, CRYGN, PRRX1, AKR1B15, ABCG8, NIM1K, MRLN, HHATL, DPRX, CXCR5, CPSF4L, OR10R2, ADAM2, OAZ3, CCDC154,
PCDHGB2, PRR15L, PRAM1, PTGDR, DBX2, OR13A1, AGR2, ZNF679, SPRN, ERMN, OR9Q1, GP1BB, C10orf71, SPATA4, RGS4, QRFP, DEFB136, MYADML2, OPTC, KCNA7, FAM151A, C10orf105, DKK1, CLEC18A, PLA2G5,
SDS, PRH2, APOC2, CLEC4C, TRIM50, ENTPD3, P2RY13, PRSS50, CCDC185, TEX12, ITGB3, AGAP2, SIGLEC16, NICN1, CARD9, ZNF534, PITX2, FUT6, IL33, MSMB, MAGEC3, SLCO1C1, APOL3, CHAT, SLC51B,
SNTN, LPA, DMRTC2, PSD2, FXYD3, TAS2R41, TBATA, ERP27, PRDM12, ZAP70, LDHC, KRTAP5-2, ALDH8A1, EBI3, RASGRF1, SPAG6, DAND5, PF4V1, AOC1, PADI2, OR52A1, ZNF668, RCL1, ACOT6, TMF1,
PPCS, IPCEF1, ZSWIM5, ITGB5, SPAG16, SLC30A6, MYBL2, PNPLA8, HRH1, ZNF582, AP1S3, MTMR11, ESR1, CHD4, MACIR, IFT43, ADRA2A, TMT1B, ACAD11, FBXO5, RNF8, SLC4A1AP, ZNF583, EDARADD, ARHGEF3,
FMNL3, ZFP14, SHROOM2, GGA2, KATNAL1, CDS1, HSPA1B, RAP1GDS1, ATF7, EML6, SIRT4, MIA, LRRK2, GPS1, SCARF1, DNAJB7, P2RY11, KYNU, SLC39A8, SEC62, CNOT7, IKBIP, EIF2AK2, PTPRE, SPRY4,
CSDE1, WDTC1

Decreased expression (110):
HPD, ZNF404, ACSL6, H4C1, GYS2, ITIH4, TRIM17, TP73, CCDC144A, SIM2, PCDHA4, PRSS22, VPREB3, PCDHB12, C17orf78, INPP5A, PTPN7, FIMP1, VWC2, KCND3, SLC35D3, TCP11L2, ERAS, TMEM237, SLC22A13,
ADH1A, DDX43, MPL, IZUMO2, ZNF804B, F5, C6orf163, TMEM209, C19orf85, LRRIQ3, RTBDN, FLRT3, MR1, TMEM132D, MYORG, PRSS51, CELA2B, RINL, PYY, CLEC4G, PNPLA7, CCDC159, RGS2, ABTB2, CPA6,
IFT70A, ZMPSTE24, C4orf36, SLC25A35, ALKAL2, BMPR2, COL6A6, CFAP144, H3C1, FGF20, SKP2, MRPL22, ZNF682, NFATC1, LPAR1, TMEM198, MFSD8, SLC34A2, ADAR, RAP2A, EOLA1, PPP1R3E, PIAS2, TTC23, CCT8,
PGAM2, LAT, ZNF880, ATP2B1, CYB561, PEX13, PPP3R1, VSTM2B, CLDN15, RPL5, SLC66A3, MTMR7, RASAL1, GLYR1, ZIC1, CHIC2, CENPV, DPPA4, ITPKB, PPAN, IGSF1, HECW2, IDNK, PHLDA3, CCDC86,
CHST7, BOLA3, RPS20, TPM1, FKBP7, MCEE, TIMM17A, ERCC6L2, MXRA8, TBC1D32

Gene list: SOX6
SRY (sex determining region Y)-box 6. This gene encodes a member of the D subfamily of sex determining region y-related transcription factors that are characterized by a conserved DNA-binding domain termed the high mobility group box and by their ability to bind the minor groove of DNA. The encoded protein is a transcriptional activator that is required for normal development of the central nervous system, chondrogenesis and maintenance of cardiac and skeletal muscle cells. The encoded protein interacts with other family members to cooperatively activate gene expression. Alternative splicing results in multiple transcript variants.[provided by RefSeq, Mar 2009] (NCBI Entrez Gene Database, 55553)
